Organism: Mus musculus
Source: Enrichr library RNAseq Automatic GEO Signatures Mouse
Set type: genes differentially expressed between conditions of a GEO RNA-seq study

Up-regulated or higher (250):
Akap1, Lum, Dsc2, Tbx3, Cd4, Mrps30, Trpm3, Ptgfr, Poln, Peg3, Tlr9, Adamtsl1, Zfp839, Por, Mast1, Pik3r5, Dhrs11, Ptger2, N4bp2l1, Hmox1, Slc16a10, Serpine2, Coq5, Rasgrf1, Iqgap2,
Coq8b, Arrdc4, Tas1r3, Dusp6, Per1, Mbnl3, Elac2, Slc16a1, Cxadr, Cdkn2a, Slc5a5, Tspan11, Tbx5, Ntrk2, Atad3a, Sh2b2, Tfcp2l1, Zfp703, Bdkrb1, Adprs, Igf2, Cpxm2, Tnfrsf4, Slc26a8, Ell3,
Sack1a, Hmga1, Vav3, Sox9, Il4i1, Ccl28, Sack1c, Cacna1g, Xntrpc, Mcoln2, Cbs, Ttyh2, Slc43a2, Xrra1, Mt2, Egfl8, Dock11, Smtnl2, Mrm3, Igfbp3, Dlk1, Adgrl3, Adamts14, Mapkapk3, Abca1,
Cdk2ap2, Tbc1d2, Lmbr1l, Morc1, Slamf8, Tmem52b, Slc23a1, Cybrd1, Klkb1, Nedd4l, Tanc2, Ppp1r10, Gfra2, Rprm, Pnrc1, Smox, Ccl8, Gpatch3, Adgb, Dram1, Clec4n, Cabyr, Shank1, Adrm1, Acot1,
Ptpre, Carhsp1, Lnx1, Ccl12, Aldh1a2, Zswim4, Rsad1, C1qtnf7, Ubap1l, Slc13a1, Sbspon, Zcwpw2, Derl3, Ell, Grhl1, Krt23, Rab32, Ubald2, Ptges, Col23a1, Gm13301, Notum, Etv5, Pim3, Mcpt8,
Clip2, Pde11a, Nptx1, Brinp3, Ubap1, Efnb3, Tlr2, Ank3, GM15662, Sim1, Gsto1, C3, Gfra1, Tigd2, Tmco4, Gm7694, Chl1, Nmnat3, Musk, Sema3c, Ston2, Matn4, Mrc1, Nfkbie, Mrpl17,
Dqx1, Esr1, Osgin1, Dot1l, Chrdl2, Zscan18, Aire, Pex6, Btg1, Pla2g6, Aqp1, Btbd16, Slc1a5, Cnr1, 1600029O15Rik, Zfp783, Fetub, Tm6sf2, Acss1, Aqp9, Shmt1, Ifitm10, Gsap, Stambpl1, Dtx1,
GM10025, Bri3bp, Cish, Unkl, Wdr89, Il13ra1, Ms4a4a, Tnip1, Ptgir, Pmel, Tmem201, Rbm47, Map3k8, Mmp3, Timm10, Vtn, Pcbp3, Acat3, Slc60a2-ps2, Ckmt1, Rbm46, Gch1, Nfkbib, Itga7, Slc5a6,
Slc15a1, Tac1, Tafa2, Fam78b, Col5a3, Smad3, Sdc4, Itga2b, Adam1a, Ppif, St3gal1, Cdh23, Abcc5, Taf7, Tmt1b, Hps1, 5031439G07Rik, F13a1, Sqstm1, Styxl1, Ngdn, Map10, Tdrd1, Arpp21, Fcgr2b,
Baiap2, Nfasc, Mrps18b, Pcsk9, Lhx9, Supv3l1, Mcm7, Clec3b, Tnfrsf9, Gm29394, Pf4, Cdh17, Rpia, Cpne9, Mt1, Icam1, Atp2a1, Igf2bp2, Sp2, Cd38, Slc25a28, Egfl6, Parl, Tmem86b, Dtx2

Down-regulated or lower (250):
2200002D01Rik, 2810047C21Rik1, 5730596B20Rik, A930018M24Rik, Ackr4, Acot11, Acvr2a, Adam10, Adamts10, Adamts12, Adcy7, Ak1, Ak5, Akap12, Akap17b, Angpt2, Angptl1, Ankrd29, Ankrd44, Arhgef17, Arhgef19, Art4, Asah1, Atl1, Atoh8,
Bace1, BC028528, Bdh2, Bpgm, C1qtnf2, Camkk1, Ccdc126, Ccdc68, Ccdc9b, Ccn4, Cdh10, Cdh2, Cemip, Cemip2, Cep97, Cers5, Chd3, Chfr, Chn1, Col10a1, Col11a1, Col8a2, Crip1, Csdc2, Csrp2,
Cygb, Cys1, Dact3, Dlx2, Dok4, Dpysl3, Dsel, Dstn, Dynlt3, Ecm2, Ednra, Ehd3, Eln, Eogt, Epb41l2, Epha3, Epn2, Esrp2, Eya2, Fam131a, Fam20a, Fbln5, Fgf11, Fgf14, Fhl1,
Fhl2, Foxf2, Foxp2, Fras1, Frk, Frmd3, Fstl3, Fzd4, Fzd6, Gal3st1, Gask1b, Gbgt1, Gdf10, Glb1l, Gm10033, GM28048, Gm8108, Gng8, Gucy1a1, Gucy1b1, Hecw1, Heyl, Hoxa2, Hoxa3, Hoxa5,
Hoxa6, Hoxa7, Hoxc5, Hoxc6, Hoxc8, Hoxc9, Id4, Insc, Itgb5, Itgbl1, Itsn1, Jag1, Kank2, Kcne4, Kif26b, Klhl13, Klhl23, Klhl33, Ldb3, Ldlrad4, Lefty1, Lgalsl, Lhx8, Lmx1b, Lrig3,
Lrrc57, Lrrc75a, Lrrc75b, Man1a2, Mid2, Mllt3, Mras, Mrc2, Msrb3, Mtus2, Mustn1, Mxra7, Myl9, Myom1, Naalad2, Nab1, Ndor1, Nectin3, Nedd9, Neo1, Nexn, Nkain3, Nkd2, Nox4, Nyap1,
P4ha3, Pax3, Pcdha12, Pde5a, Pde8b, Pdgfd, Pdlim1, Pdzrn3, Pgap1, Phldb2, Piezo2, Pigk, Pknox2, Pla1a, Plcl1, Plekhg2, Plekhg5, Plod2, Plxdc2, Pmepa1, Ppm1e, Ppp1r14a, Prkar1a, Prss23, Psd3,
Ptprb, Pxylp1, Pygb, Rab27a, Racgap1, Ralgps2, Rasl11b, Rasl12, Rcan2, Rgs4, Rnf145, Ror1, RP23-313J14.7, RP24-77E13.4, Rusc1, Rxfp3, S100b, Samd10, Scel, Scrn1, Sema3b, Serpinb6c, Sh3bgr, Sh3bp4, Ska2,
Skap1, Ski, Skp2, Slc35f1, Slc8a1, Slmap, Smad6, Smad9, Smarcd3, Smim10l2a, Snn, Snx7, St3gal5, St6galnac2, Stx2, Sumf1, Syngr3, Sytl5, Tbxa2r, Tent5b, Tgfb2, Tiam1, Timp3, Tmeff2, Tmem119,
Tmem164, Tmem200b, Tmem64, Tmsb4x, Tmtc3, Trac, Trank1, Tspan2, Tspyl4, Ttc9, Tulp1, Txndc16, Vav2, Vstm4, Wfdc1, Wls, Wnt5a, Wnt9a, Zdhhc16, Zfp781a, Zfp993, Zic1, Zic2, Zic4, Zmym2

Gene set: Beta-Adrenergically Stimulated Syk Adipocytes GSE91081 1
Study: GSE91081
